# Myotubes Lean Obese Subjects GSE162265 1

Organism: Homo sapiens
Source: Enrichr library RNAseq Automatic GEO Signatures Human
Set type: genes differentially expressed between conditions of a GEO RNA-seq study

Up-regulated or higher (250):
ABCC1, ABCC3, ABCC4, AC010970.2, AC097374.2, ACKR3, ADAMTSL1, ADGRG6, AGA, AK5, AKR1C1, ALCAM, AMFR, AMIGO2, AMPD3, ANGPTL7, ANKRD28, AOX1, APOM, ARHGEF12, ARPC4-TTLL3, ATP2B1, ATR, BACE2, BST2,
BTBD9, BTN2A2, C11orf24, C8orf48, CACNA1D, CAV2, CAVIN3, CCBE1, CCDC93, CCND1, CD47, CD58, CDC42EP3, CDK5RAP2, CDON, CH17-13I23.3, CHI3L1, CHIT1, CIART, CLIC2, CLIP1, CLMP, COG3, COL12A1, COL8A1,
CPA4, CPVL, CRIM1, CRYBG3, CXCL8, CYP1B1, DACT1, DDX60, DIRAS3, DKK1, DKK3, DNAJC10, DNAJC6, DOCK10, DPYD, DSE, DSP, E2F7, EDN1, ELL2, ELOVL2, EMP1, ERBIN, EXPH5, F2RL2,
FAM180A, FGF2, FGF5, FKTN, GCNT1, GDNF, GLCE, GNB5, GNE, GOPC, GREM1, H2AC19, HEATR5B, HECW2, HIVEP1, HMGB1P5, HOXC9, HTR2A, ID2, ID3, ID4, IFI27, IFITM2, IGF1R, IGFBP3,
IL1RAP, IL21R, IL6, IL7R, IQGAP1, ITCH, ITGA11, ITGAV, ITGB6, KCNJ15, KIF3A, KRT34, KRT7, KRTAP1-5, KY, LACC1, LAMA1, LCE3A, LCP1, LLNLR-285B5.1, LOX, LRRC2, LTBP2, LUM, LYPD6B,
MAGOHB, MAP2, MED23, MICAL2, MILR1, MMP1, MMP14, MRTFB, MT2A, MTRNR2L12, MTRNR2L6, MTRNR2L8, MX1, MYLK, NBAS, NBPF26, NCR3LG1, NEDD9, NPC1, NR1D2, NRIP3, NT5C3A, NT5E, OGFRL1, P4HA3,
PAPPA2, PAQR5, PARM1, PDGFRA, PDPN, PDZD8, PER2, PGM2, PHLPP2, PIEZO2, PIGF, PIK3C2A, PLEKHM3, PLOD2, PLXDC2, PLXND1, PODXL, PRKCE, PSMG1, PTCHD4, PTPRO, RAB31, RAB3B, RASA1, RECQL5,
ROS1, RP11-113I24.1, RP11-611O2.3, RRAS2, RTTN, S100A2, S100A3, SAA1, SCG5, SDC4, SDHAF4, SEC22A, SERPINE2, SHISAL1, SIPA1L1, SKAP2, SLC24A1, SLC25A43, SLC28A3, SLC7A11, SLC9A7, SLIT2, SMAD7, SMAD9, SMG1P5,
SMN1, SMUG1, SNAPC1, SNX30, SOD2, SPCS3, SPINT2, SPRTN, SRRM2, STC2, STK32B, STON1, STYXL1, SYT14, TANGO6, TBC1D32, TEKT4P2, TENM2, TGM1, TIMP3, TJP1, TM6SF1, TMEM106A, TMEM50A, TNC,
TNFAIP6, TNFRSF11B, TPST2, TRIB2, TRIM59, TSPAN1, TUNAR, TVP23C-CDRT4, TYW1B, UBN1, ULK4, VCAN, VPS13D, WASHC2A, WRN, XG, YOD1, ZDBF2, ZFPM2, ZFX, ZNF585A, ZNF699, ZNF705G, ZNF718, ZNF85

Down-regulated or lower (250):
ABCC9, ABHD17B, ACSS2, ACTA1, ACTN2, ADA2, ADAMTS15, ADAMTS4, AFAP1L1, AGL, AGT, AIG1, ALX1, ANGPTL1, ANK1, ANXA6, APOBEC2, APOBEC3D, ARID3A, ASAP3, ASPM, ATP1A1, ATP2A1, ATP2A2, AURKA,
B3GNT7, BEST3, BIN1, BLOC1S5-TXNDC5, C1orf105, CA3, CACNB1, CACNG1, CALM1, CAND2, CARNS1, CASP9, CCNB1, CD37, CDC25C, CDC42EP2, CDCA8, CH507-9B2.3, CHRND, CIP2A, CKM, CKMT2, CLCN5, CLEC2B, COBL,
COL15A1, COQ8A, COX6A2, CREBZF, CRISPLD2, CRMP1, CSNK2A2, CSRP3, CYRIB, DBNDD1, DEPTOR, DLGAP5, DPH5, DPYSL4, DRC8, DTNA, DUSP4, E2F2, E2F8, EGR3, EML6, ENO3, ETV6, FGF13, FGF9,
FITM1, FREM2, FRMD3, FSD2, GABRR1, GATM, GCDH, GLRX2, GNRHR2, GPM6B, GPR153, GRK3, HERC2P4, HJV, HRC, IGLV1-44, IL17B, IMP3, IQANK1, ISYNA1, ITGB1BP2, JPH1, KCND3, KCNS3, KHDC4,
KIF20A, KLC1, KLHL40, KLHL41, KPNA2, KREMEN1, LAD1, LDB3, LHX4, LIPG, LMOD3, LPCAT3, LPIN3, LRRC39, LRRN1, LSM12, MAP3K14, MAP6, MAP6D1, MIX23, MLIP, MLLT3, MORN4, MRLN, MSL3B,
MTERF2, MUSTN1, MYBPC1, MYBPC2, MYH8, MYL1, MYL11, MYL2, MYL3, MYL5, MYL6B, MYO5B, MYOD1, MYOM1, MYOM3, MYORG, MYOT, MYOZ1, MYOZ2, NATD1, NDC80, NDRG2, NHSL1, NMRK2, NUDT14,
NUSAP1, OBSCN, OLFML3, OPN3, OVCA2, P3H2, PEG10, PIGX, PIPOX, PKIA, PLAGL1, PLCL1, PLPP1, PLXDC1, PMS2P7, POPDC2, PPFIA4, PPM1K, PPP1CC, PRC1, PRELID1, PRKAG3, PRKCQ, PROB1, PROCA1,
PVR, RABGAP1, RACGAP1, RAI2, RAPGEF1, RASSF4, RBM24, RNF115, RP1-302G2.5, RP11-195F19.5, RP5-1021I20.4, RRAGD, RSAD1, RYR1, SCN4A, SEPTIN4, SERPING1, SH3BGR, SIX4, SLC26A4, SLN, SMARCC2, SMARCD1, SMPX, SMYD1,
SOHLH2, SPAG5, SPATA7, SPOCK3, SRL, SRP68, ST3GAL5, ST6GALNAC6, ST8SIA2, STAC3, STEAP4, STRADB, SURF6, SYPL2, TMEM100, TMEM38A, TMEM97, TMOD1, TNNC1, TNNC2, TNNI2, TNNT3, TOP1, TPD52L1, TPM1,
TPM2, TPX2, TRAF4, TRDN, TSPAN13, TSPAN33, TSTD3P, TTC13, TUBA8, TUBB2B, TUSC3, TXLNB, UCP2, VSIR, VWA5A, WIPF3, ZBTB18, ZBTB7C, ZFP36L2, ZNF177, ZNF22, ZNF280A, ZNF385B, ZNF595, ZNRF1

Study: GSE162265
